# CPC012 ASC 24H-BRD-K54822214-10.0

Organism: Homo sapiens
Source: Enrichr library LINCS L1000 Chem Pert
Set type: genes differentially expressed after treatment with a drug or compound
Resource: https://clue.io/

Up-regulated or higher (48):
- ANK1 (ankyrin 1)
- ARHGAP6 (Rho GTPase activating protein 6)
- ASAP3 (ArfGAP with SH3 domain, ankyrin repeat and PH domain 3)
- ASRGL1 (asparaginase and isoaspartyl peptidase 1)
- ATP11B (ATPase phospholipid transporting 11B (putative))
- BATF (basic leucine zipper ATF-like transcription factor)
- BIRC3 (baculoviral IAP repeat containing 3)
- BMP3 (bone morphogenetic protein 3)
- C1orf56 (chromosome 1 open reading frame 56)
- C5 (complement C5)
- CBFA2T2 (CBFA2/RUNX1 partner transcriptional co-repressor 2)
- CDC20 (cell division cycle 20)
- CDH3 (cadherin 3)
- CDK10 (cyclin dependent kinase 10)
- CDK2 (cyclin dependent kinase 2)
- CLEC4A (C-type lectin domain family 4 member A)
- CLPX (caseinolytic mitochondrial matrix peptidase chaperone subunit X)
- CRISP1 (cysteine rich secretory protein 1)
- CRLF3 (cytokine receptor like factor 3)
- CRTAP (cartilage associated protein)
- CST6 (cystatin E/M)
- DNAJC9 (DnaJ heat shock protein family (Hsp40) member C9)
- DSG2 (desmoglein 2)
- EPN2 (epsin 2)
- ERC2 (ELKS/RAB6-interacting/CAST family member 2)
- FRS3 (fibroblast growth factor receptor substrate 3)
- GDI2 (GDP dissociation inhibitor 2)
- HSD17B11 (hydroxysteroid 17-beta dehydrogenase 11)
- INVS (inversin)
- MAP2K2 (mitogen-activated protein kinase kinase 2)
- MTMR7 (myotubularin related protein 7)
- MVB12B (multivesicular body subunit 12B)
- NCR3 (natural cytotoxicity triggering receptor 3)
- NRF1 (nuclear respiratory factor 1)
- PARD3 (par-3 family cell polarity regulator)
- PLXNA1 (plexin A1)
- PLXNB1 (plexin B1)
- RNASEH2A (ribonuclease H2 subunit A)
- RNF34 (ring finger protein 34)
- RPA2 (replication protein A2)
- SIKE1 (suppressor of IKBKE 1)
- SLC22A1 (solute carrier family 22 member 1)
- SLC3A2 (solute carrier family 3 member 2)
- SPPL2B (signal peptide peptidase like 2B)
- SQLE (squalene epoxidase)
- SRC (SRC proto-oncogene, non-receptor tyrosine kinase)
- TRIM13 (tripartite motif containing 13)
- VEGFA (vascular endothelial growth factor A)

Down-regulated or lower (26):
ADAMTS7 ADM AFF1 AKR1C1 APC2 APOA1 ARL6IP1 ATN1 AUP1 CD8B CPNE3 CREBL2 EFCAB11 EIF1AX EPAS1 FAM13A GOLGA2 ICAM3 IGFBP1 LHFPL6 MAPK9 MAPKBP1 URI1 WASHC3 ZNF329
ZNHIT6
